Organism: Homo sapiens
Source: Harmonizome dataset Tahoe Therapeutics Tahoe 100M Perturbation Atlas
Set type: drug perturbation
Association: gene-drug perturbation associations by differential expression of gene following drug perturbation
Measurement: gene expression by RNA-seq

Increased expression (100):
MYH9 COL6A3 TGFBI GAPDH FN1 TRIO PLOD2 ERRFI1 HLA-B VIM CD44 TMSB10 SERPINE1 B2M KYNU EXT1 TNIP1 HSP90B1 HSPA5 COL5A1 VEGFA PRELID2 AHNAK SDC4 PRSS23
AGAP1 ZSWIM6 COL6A2 SPTBN1 CALR AKAP12 LOX IGFBP7 ASPH GBE1 EXOC4 RUNX1 CANX TPT1 MAP4K4 SFTPA2 EFNA5 PTMA RAI14 FBXL7 SAMD4A RPS12 SP100 ZBTB20 TMSB4X
ALK FNDC3B HYOU1 SETBP1 P4HA2 RPS27A MICAL2 STC1 LOXL2 TNS3 CAVIN1 GLIS3 ABL2 FAM13A CALD1 WWOX HIPK2 EEF2 MSN RBFOX2 MAP1B LOC112694756 ATP2B1 MACF1 INTS6
IMMP2L CRIM1 ETS1 SON VEGFC PGK1 PALM2AKAP2 HNRNPA2B1 WNK1 IQGAP1 PLEC MCL1 VCL HMGA2 TXNIP MYLK RASAL2 PPP1R15A RPL3 PSD3 PTGS2 PKM PLOD1 LRRFIP1 S100A10

Decreased expression (100):
- SPARC (secreted protein acidic and cysteine rich)
- FTH1 (ferritin heavy chain 1)
- IGFBP3 (insulin like growth factor binding protein 3)
- RTN4 (reticulon 4)
- SMURF1 (SMAD specific E3 ubiquitin protein ligase 1)
- COL1A2 (collagen type I alpha 2 chain)
- TENT5A (terminal nucleotidyltransferase 5A)
- CXCL8 (C-X-C motif chemokine ligand 8)
- KLF7 (KLF transcription factor 7)
- RNF145 (ring finger protein 145)
- ESCO1 (establishment of sister chromatid cohesion N-acetyltransferase 1)
- MARCHF6 (membrane associated ring-CH-type finger 6)
- ERO1A (endoplasmic reticulum oxidoreductase 1 alpha)
- ACBD3 (acyl-CoA binding domain containing 3)
- SRP54 (signal recognition particle 54)
- KMT2E (lysine methyltransferase 2E (inactive))
- FAM133B (family with sequence similarity 133 member B)
- KCNMA1 (potassium calcium-activated channel subfamily M alpha 1)
- SETD5 (SET domain containing 5)
- MMAB (metabolism of cobalamin associated B)
- COPA (coat protein complex I subunit alpha)
- HYCC1 (hyccin PI4KA lipid kinase complex subunit 1)
- DLG1 (discs large MAGUK scaffold protein 1)
- BRWD3 (bromodomain and WD repeat domain containing 3)
- EGR1 (early growth response 1)
- PCNX1 (pecanex 1)
- PICALM (phosphatidylinositol binding clathrin assembly protein)
- CLTC (clathrin heavy chain)
- MEF2A (myocyte enhancer factor 2A)
- HNRNPR (heterogeneous nuclear ribonucleoprotein R)
- ELL2 (elongation factor for RNA polymerase II 2)
- UBE4B (ubiquitination factor E4B)
- TM9SF4 (transmembrane 9 superfamily member 4)
- SCFD2 (sec1 family domain containing 2)
- MDM2 (MDM2 proto-oncogene)
- PDE10A (phosphodiesterase 10A)
- CHD1 (chromodomain helicase DNA binding protein 1)
- CLINT1 (clathrin interactor 1)
- POT1 (protection of telomeres 1)
- UBR3 (ubiquitin protein ligase E3 component n-recognin 3)
- PTPN12 (protein tyrosine phosphatase non-receptor type 12)
- MARCHF7 (membrane associated ring-CH-type finger 7)
- HM13 (histocompatibility minor 13)
- CNOT4 (CCR4-NOT transcription complex subunit 4)
- GOLGA4 (golgin A4)
- RAP1B (RAP1B, member of RAS oncogene family)
- CPEB2 (cytoplasmic polyadenylation element binding protein 2)
- SPAG9 (sperm associated antigen 9)
- PPIG (peptidylprolyl isomerase G)
- NEK7 (NIMA related kinase 7)
- ANXA5 (annexin A5)
- TNPO3 (transportin 3)
- TBL1XR1 (TBL1X/Y related 1)
- AGRN (agrin)
- COPB1 (coat protein complex I subunit beta 1)
- IARS1 (isoleucyl-tRNA synthetase 1)
- RAB3GAP1 (RAB3 GTPase activating protein catalytic subunit 1)
- OAF (out at first homolog)
- IGF2BP2 (insulin like growth factor 2 mRNA binding protein 2)
- RAPGEF2 (Rap guanine nucleotide exchange factor 2)
- ITCH (itchy E3 ubiquitin protein ligase)
- TMEM123 (transmembrane protein 123)
- FGFR2 (fibroblast growth factor receptor 2)
- USPL1 (ubiquitin specific peptidase like 1)
- SEC23A (SEC23 homolog A, COPII component)
- REV3L (REV3 like, DNA directed polymerase zeta catalytic subunit)
- VAPA (VAMP associated protein A)
- NT5C2 (5'-nucleotidase, cytosolic II)
- ZCCHC17 (zinc finger CCHC-type containing 17)
- CRLS1 (cardiolipin synthase 1)
- MTREX (Mtr4 exosome RNA helicase)
- C1D (C1D nuclear receptor corepressor)
- LGALS3BP (galectin 3 binding protein)
- GARS1 (glycyl-tRNA synthetase 1)
- MAP3K13 (mitogen-activated protein kinase kinase kinase 13)
- CAPN2 (calpain 2)
- AP3S1 (adaptor related protein complex 3 subunit sigma 1)
- TXNDC11 (thioredoxin domain containing 11)
- ZNF207 (zinc finger protein 207)
- HAPSTR1 (HUWE1 associated protein modifying stress responses)
- SETX (senataxin)
- AK1 (adenylate kinase 1)
- PDIA6 (protein disulfide isomerase family A member 6)
- ATP11B (ATPase phospholipid transporting 11B (putative))
- NRF1 (nuclear respiratory factor 1)
- MKLN1 (muskelin 1)
- HERPUD1 (homocysteine inducible ER protein with ubiquitin like domain 1)
- GORASP2 (golgi reassembly stacking protein 2)
- LGALS3 (galectin 3)
- SLC4A7 (solute carrier family 4 member 7)
- NUP54 (nucleoporin 54)
- TLK1 (tousled like kinase 1)
- STYX (serine/threonine/tyrosine interacting protein)
- OSBP (oxysterol binding protein)
- AP3B1 (adaptor related protein complex 3 subunit beta 1)
- ATP1A4 (ATPase Na+/K+ transporting subunit alpha 4)
- NSD3 (nuclear receptor binding SET domain protein 3)
- NFKB2 (nuclear factor kappa B subunit 2)
- PPDPF (pancreatic progenitor cell differentiation and proliferation factor)
- SLFN5 (schlafen family member 5)

Gene set: Minodronic acid_SW 1088
Minodronic acid perturbation in SW 1088 cell line (Tahoe Therapeutics)
